# GSE127251 Ucp1-KO HFDiet 30C Mm InterscapBAT

Organism: Homo sapiens
Source: Enrichr library Diabetes Perturbations GEO 2022
Set type: genes differentially expressed in disease samples or models against controls
Resource: https://appyters.maayanlab.cloud/#/Gene_Expression_T2D_Signatures

Up-regulated or higher (204):
MOGAT2, GDF5, HAPLN4, LRRC52, LILRA5, TMEM178B, SPTA1, CAMSAP3, S1PR5, SHISA7, CNTNAP1, POLN, POU2F3, SFXN5, PPP1R3B, SERPINA10, S100B, SLC22A2, NPFFR1, PTPRN, HCN2, LRRC15, LYRM9, SVIP, TARM1,
RNF150, CDHR5, SLCO4A1, PNLDC1, TMEM184A, DLL4, PM20D1, GABRA1, MPPED2, TEX15, SYT9, MYO5B, SLC16A8, PGBD5, RNF182, KCNN1, PALD1, EGLN1, LRRC73, SSTR4, RSPH4A, SCNN1G, FGF9, MMD2, ACSM3,
EN2, SOX30, GCKR, RGS11, ACSS1, UCP1, MPZL2, LRRC23, ANKRD34A, SYT3, CNTFR, GALR2, COX6B2, RIPK4, PLPPR4, GIPC3, CEND1, RORC, ZFR2, LANCL3, CCNO, FIBIN, FABP3, HEY1, BTC,
ADH4, CHRNA2, ASPG, MOS, FN3K, NAT1, TPTE, ADRA1D, IL17RE, MFSD2A, NME5, ROM1, HOXC5, MROH7, MAPK13, DNAJC28, RORB, ABCC8, GSTT4, MCEE, PROSER2, DAND5, ERBB4, PDILT, TRIM67,
PERM1, SLC26A8, DSC2, ABHD16B, ME3, RAB17, CPN2, MAPT, PZP, PTGDS, TTC22, RRAGB, GRTP1, PPP2R2C, ELOVL4, CCDC106, SLC40A1, C1QTNF4, FBP2, CCR10, ANKRD37, SFTPB, TMEM79, RPH3A, YBX2,
IMPA2, CDH26, FHDC1, CDH2, SLC25A35, TRPC6, ANO1, CLGN, GALR1, SLC25A42, PANK1, NTS, PLEKHF1, ARHGEF19, PCLO, LURAP1, EFHC2, CHDH, KCND2, SYT5, CERKL, POPDC2, COLGALT2, ALDOC, RASSF6,
SLC25A48, CDH23, TMEM171, COQ10A, HPCAL4, SLC46A1, SAMD12, KCNK4, SLC1A1, ACOT1, ALAS2, PRRT3, KNG1, KCNK3, NRTN, SLC10A5, MAK, TACR2, ZSWIM5, PDE4A, GRIP1, ASIC1, WSCD1, ACOT11, ARHGDIG,
LGR6, TMEM266, IGSF21, MYO5C, PRR36, GPER1, GLT1D1, SLC25A19, GABRA2, LMNTD1, PLA2G4B, SEC14L4, GP1BA, PLD6, CFAP161, FAM228A, DLK1, TMEM218, GPD2, ESRRB, TCF24, FAM124B, HLF, NPTX1, KIFC2,
CIDEB, PCTP, SLC27A2, ELAVL3

Study: GSE127251
